CPC006 EFO27 6H-hki-272-10.0
Homo sapiens, Enrichr library LINCS L1000 Chem Pert

Set type: genes differentially expressed after treatment with a drug or compound
Resource: https://clue.io/

Up-regulated or higher (78):
ABR, ACKR4, ADAP1, ADD3, ADH5, ALDH6A1, APOA1, ARHGAP12, ARIH2, ARSD, ASRGL1, BBIP1, BEX4, BTF3P11, C2CD5, CACNA1F, CACNA1G, CACNA1H, CALU, CCDC25, CD164, CDH9, CLCN6, CMAS, COPS8,
CRELD2, CRY2, CRYGC, CYB5B, CYLD, DENR, DOCK6, EIF3A, ELOC, ERG28, FZD1, FZR1, GFPT1, GNAT1, GTF2E2, GUF1, HDGFL3, HGD, IDH3A, IDUA, IGFBP1, IL27RA, JUN, KBTBD11, KCNJ16,
KIF3B, KIR3DL1, LIG3, MAP4K5, MSX1, NAXD, NPHP4, NRXN2, NSUN5, OGFRL1, P2RY14, P2RY2, PIP4K2A, PLPBP, PPP1R9A, PRR14, PTK2B, PTPRC, PWP1, RBCK1, SMIM7, SNCA, TALDO1, TANC2, TMED10,
TRIM13, WWOX, YRDC

Down-regulated or lower (67):
- ABCA5 (ATP binding cassette subfamily A member 5)
- ABCA6 (ATP binding cassette subfamily A member 6)
- ACAA2 (acetyl-CoA acyltransferase 2)
- ACSBG1 (acyl-CoA synthetase bubblegum family member 1)
- AMACR (alpha-methylacyl-CoA racemase)
- AMDHD2 (amidohydrolase domain containing 2)
- AQP1 (aquaporin 1 (Colton blood group))
- ARHGAP28 (Rho GTPase activating protein 28)
- ARHGAP35 (Rho GTPase activating protein 35)
- ARID5B (AT-rich interaction domain 5B)
- ASAP2 (ArfGAP with SH3 domain, ankyrin repeat and PH domain 2)
- ASAP3 (ArfGAP with SH3 domain, ankyrin repeat and PH domain 3)
- ASGR1 (asialoglycoprotein receptor 1)
- ASIC2 (acid sensing ion channel subunit 2)
- ATP2B2 (ATPase plasma membrane Ca2+ transporting 2)
- ATXN2L (ataxin 2 like)
- BCL7A (BAF chromatin remodeling complex subunit BCL7A)
- BHLHE40 (basic helix-loop-helix family member e40)
- CARMIL1 (capping protein regulator and myosin 1 linker 1)
- CCL5 (C-C motif chemokine ligand 5)
- CEP131 (centrosomal protein 131)
- CHMP1B (charged multivesicular body protein 1B)
- CHMP6 (charged multivesicular body protein 6)
- CLDN7 (claudin 7)
- CLN8 (CLN8 transmembrane ER and ERGIC protein)
- COPZ1 (coat protein complex I subunit zeta 1)
- CPSF6 (cleavage and polyadenylation specific factor 6)
- CPT1A (carnitine palmitoyltransferase 1A)
- CR2 (complement C3d receptor 2)
- DOCK5 (dedicator of cytokinesis 5)
- DPP6 (dipeptidyl peptidase like 6)
- DSP (desmoplakin)
- DTNB (dystrobrevin beta)
- EED (embryonic ectoderm development)
- EIF2B3 (eukaryotic translation initiation factor 2B subunit gamma)
- ELK4 (ETS transcription factor ELK4)
- FAM13A (family with sequence similarity 13 member A)
- FAM153A (family with sequence similarity 153 member A)
- FKBP4 (FKBP prolyl isomerase 4)
- FOSL1 (FOS like 1, AP-1 transcription factor subunit)
- GUCY1A2 (guanylate cyclase 1 soluble subunit alpha 2)
- HLA-DMA (major histocompatibility complex, class II, DM alpha)
- INPP5D (inositol polyphosphate-5-phosphatase D)
- JADE2 (jade family PHD finger 2)
- LHCGR (luteinizing hormone/choriogonadotropin receptor)
- LINC01565 (long independently transcribed non-coding RNA 1565)
- LPGAT1 (lysophosphatidylglycerol acyltransferase 1)
- LSM14A (LSM14A mRNA processing body assembly factor)
- MLN (motilin)
- MLX (MAX dimerization protein MLX)
- MTCL1 (microtubule crosslinking factor 1)
- MTERF3 (mitochondrial transcription termination factor 3)
- NPRL2 (NPR2 like, GATOR1 complex subunit)
- PAX8 (paired box 8)
- PMAIP1 (phorbol-12-myristate-13-acetate-induced protein 1)
- PNMA2 (PNMA family member 2)
- PRPF18 (pre-mRNA processing factor 18)
- RUVBL1 (RuvB like AAA ATPase 1)
- SH3BP5 (SH3 domain binding protein 5)
- SMNDC1 (survival motor neuron domain containing 1)
- SPIDR (scaffold protein involved in DNA repair)
- STK10 (serine/threonine kinase 10)
- TUBB6 (tubulin beta 6 class V)
- URI1 (URI1 prefoldin like chaperone)
- ZNF10 (zinc finger protein 10)
- ZNF821 (zinc finger protein 821)
- ZNF83 (zinc finger protein 83)
